Set: Methyl-Hydantoin
Species: Homo sapiens
Database: Enrichr library LINCS L1000 Chem Pert Consensus Sigs
Set type: genes differentially expressed after treatment with a drug or compound
Resource: https://maayanlab.cloud/sigcom-lincs/#/Download

Up-regulated or higher (249):
ABCC4, ACE2, ADH1B, ADIRF, AHR, AHSG, AKR1C1, AKR1C2, AKR1C3, ALDH1A2, ALDH8A1, ALOX15B, AMACR, AMD1, ANXA4, APOA1, APOA2, APOLD1, APOO, AR, ARG1, ARHGDIB, ATG14, ATP5F1C, ATP8B1,
BASP1, BID, BLNK, BPI, C3, CAMP, CD177, CD52, CDC42, CDH6, CEACAM8, CFB, CHIT1, CHP1, CLEC7A, CLU, COL1A2, COL3A1, COL4A6, COL8A1, CORO1A, COX7B, CP, CPM, CRISP3,
CRK, CTSS, CXCL10, CYB561, CYBB, CYP1B1, CYP4B1, DEFA4, DIXDC1, DMD, DNAJA3, DPYSL3, DYNLT1, EAF2, EBNA1BP2, ELANE, ELOVL5, EML1, EPHB2, EPX, FAR2, FBL, FBN1, FGFR3, FHL1,
FMO5, FN1, FOLR1, FPGS, FUCA1, GALNT14, GDI2, GHR, GJA1, GLIPR1, GOLM1, GPC4, GPRC5B, GRIA2, GTF2H3, GUCY1A1, HACD1, HAND1, HAVCR1, HIRA, HMGCS2, IFT52, IGF1, IL13RA2, IQCK,
ITGA5, ITGB6, KCNJ16, KHDRBS3, KIF5C, KIT, KLF5, KLHDC2, KLK5, KLK6, L1CAM, LAPTM4B, LAPTM5, LBP, LDHB, LEFTY1, LMO3, LOX, LRRC31, LTBP1, LTF, LUM, LXN, MAGT1, MAMLD1,
MANSC1, MAP7, ME3, MGRN1, MLLT3, MMP9, MN1, MPO, MS4A4A, MSLN, MSMB, MT1E, MT1F, MT1G, MT1H, MT1HL1, MT1M, NANS, NEBL, NLRP2, NME4, NNMT, NPY, OGFOD1, OLFM4,
OPHN1, OPTN, ORM1, PCLAF, PCNA, PEA15, PEX10, PGLYRP1, PIP, PLBD1, PLPP1, PNMA8A, PON2, POPDC3, POSTN, PPA1, PRG2, PRUNE2, PSMG1, PTX3, RAB27A, RAB3B, RAB9A, RAD23B, RARRES1,
RBKS, RBM3, RBPMS, REL, REPS2, RFTN1, RGS1, RHOB, RPS4Y1, RSL1D1, S100A12, S100A6, SAT1, SCD5, SCGB1A1, SCGB2A1, SCNN1A, SELENOP, SEPHS2, SERPINA1, SERPINA3, SERPINA6, SERPIND1, SFRP4, SLC22A4,
SLC26A3, SLC27A2, SLC2A5, SLC3A1, SLPI, SOD2, SOX9, SPINK1, SPINK2, SRGN, SSBP2, ST6GAL1, STOM, STUB1, SYNDIG1, SYT11, TDO2, TFAP2C, TFCP2L1, TGM2, TLR3, TMEM47, TNFRSF11B, TNFSF10, TNFSF4,
TRAPPC3, TREM2, TRIM22, TXNDC9, UBE3C, UFD1, VAMP8, VIM, VSIG4, VTCN1, VWA1, WFDC2, YME1L1, YWHAB, ZIC1, ZNF160, ZNF423, ZNF430, ZNF586, ZNF611, ZNF721, ZNF91, ZNF93, ZW10

Down-regulated or lower (243):
MTUS1, ACTA1, ASPH, NCALD, GZMK, PAPSS1, PPP2R5A, LY96, DDX3X, RYBP, PLAU, KRT15, FBXO21, GSN, NOTCH3, ATP2A2, FCER1G, CHST2, THBD, HCK, CCDC85B, KAT2B, GOLGA8H, TBC1D4, PCM1,
FNDC3B, GNG11, GSE1, KRT19, ACTC1, VOPP1, FAM3C, N4BP2L2, RASGRP1, CD3D, LY6E, SPRR1B, ST3GAL5, CANT1, CDK8, ASS1, SLAMF7, RRAGD, DGKA, IL32, THY1, STXBP1, TPCN1, SUN1, CCNB1,
KIAA0753, APPBP2, CDC25B, ARGLU1, JAM3, SETD2, NELL2, LCK, TTN, ARAP2, PLAT, CDK5RAP3, TSPAN13, SEC31B, EFHD1, FAM111A, IRS1, TLE1, EXOSC4, OGT, SELENBP1, ZC3H13, IGFBP5, POU2AF1, CLDND1,
PLCB1, TSPAN7, RASA1, LPCAT4, RAB25, CD9, SDCBP, SLC5A6, COLEC11, SHMT2, GAS7, HOMER1, IL27RA, PRKCA, GNLY, KRT8, PKIA, HLA-DOB, SLC7A5, SLC35F2, DMXL2, NKTR, SERPINB2, SMARCA2, FKBP11,
ZMYM2, FAP, BST2, GZMB, GTPBP8, SERPINB5, RASIP1, MPDZ, PTGS2, VEGFA, OPLAH, QSOX1, HBB, SLC16A1, DLG1, PBX1, EIF5, CDKN1C, AREG, PJA2, TNFRSF17, GPX2, PLAUR, MED13, NME3,
ATF3, COL14A1, ITM2A, ZNF83, ADM, NPTN, TSPAN5, DHRS2, CKM, PAN2, MZB1, MGLL, FGFBP1, IL1RAP, ZNF107, PRF1, MAPKAPK2, PARP4, TESC, PPBP, PNISR, ATG3, HSPA6, ADAM19, ROBO1,
OGA, ZNF106, CHFR, P2RX5, HMGB1, CYBA, LAMA2, NEK3, KRT13, ENAH, MX2, NES, BBX, DPT, CD36, GZMA, ITM2C, PPP2R1B, DBF4, IL2RG, IGFBP2, COL6A2, ABHD6, GZMH, MMP12,
INSIG1, MUC5B, THYN1, CCN1, GPNMB, GLUL, CFD, TOR1AIP1, MKNK1, JARID2, AQP3, SLC31A2, PLAC8, PKP1, NCAM1, GSTM3, OLFM1, TFF3, RHCG, SPRR3, SCAF4, MYBL1, CHD1, TGFA, ACBD3,
EHD3, CD96, HOXC6, GOLGA8A, PWWP3A, IGFBP4, RBM26, HSPH1, IFI27, NKG7, ARHGEF3, PEG3, LMNA, RHOBTB3, NFATC3, GCNT3, CAPRIN2, FCGRT, IL1RN, B4GALT3, PTPN3, YES1, DYRK1A, ST6GALNAC2, SPON2,
SPRY2, FUT8, KDM6A, TCN1, CD8A, TMPRSS11E, SMCHD1, CA11, TNNC2, SYCP2, GALNT3, HLA-DQA1, TFF1, NR3C1, SLC7A1, SOBP, PRELP, PKNOX2
